Gene set: hydralazine-3724
Species: Homo sapiens
Database: Harmonizome dataset CMAP Signatures of Differentially Expressed Genes for Small Molecules
Set type: small molecule perturbation
Association: gene-small molecule associations by differential expression of gene following small molecule perturbation
Measurement: gene expression by microarray

Increased expression (100):
AADAC, ACAN, ADGRA2, AGFG2, ALPG, APPBP2, ASPHD1, BBC3, BTN3A1, BTN3A2, CACNA1D, CACNG1, CADM1, CAMK2B, CASP10, CCL13, CCR1, CD1A, CD2, CDK10, CHRNA2, CLCN4, CLEC4E, COL21A1, CPEB3,
CRHR2, CXCR2, CYBB, CYP4A22, DNAH17, DRD5, ECM2, EDN1, EGR1, ERG28, EVX1, FASTKD4, FGF9, FKBP10, FLJ22184, FLRT2, FOLH1, GFER, GJA4, GPR19, HEXIM1, HSF1, ID4, IGHA1, IL1RN,
ITGA4, LOC100294391, LTBP4, MAP7D3, MECOM, MEGF6, MIER2, MMP7, MST1, MVD, NEUROD6, NPHS1, NTF3, PCDH9, PCOTH, PDE4D, PFKFB4, PLA2G2A, PLCL2, PLXND1, PRB1, PRKACA, PRKACG, PROX1, PTN,
PTPRJ, RABEP2, RANBP3, RECQL5, RIMS2, RNF2, RRP12, RUNX1, SERPINI2, SH3GL3, SLCO1A2, SRSF7, SSX3, STMN4, SYCE1L, SYT5, TAS2R1, TBX1, TBX19, TCF3, TET3, TFR2, TLR1, UCHL1, WIZ

Decreased expression (98):
ADAMTS12, ADAMTS5, ADGRB2, AHSG, AIPL1, ALPP, AMT, ARMCX2, ATG2B, B3GNT2, BDKRB1, BTBD18, C1orf21, CAMKMT, CCDC71, CFAP69, CHRNB2, COMMD10, CPLANE1, CRY2, CWF19L1, CYP1A1, CYP2W1, DAGLA, DDN,
DEAF1, ELAVL3, ELSPBP1, FAM110B, FBXL15, FBXL7, FCER1G, GAL3ST4, GAN, GJC1, GLS2, GMPR, GNA14, GNG7, H2BC14, HDAC7, HERC3, HIVEP3, HNRNPA3P1, HOXA7, HPN, IFT54, IL17RB, IL22, KCNMB4,
KMT5A, KRT4, LMTK1, LSM14B, LY96, MAGEA5P, MLC1, MN1, NOD1, NOL12, OLFML2A, OR12D2, OSMR, PARD6A, PC, PCSK7, PHLDA3, PLEKHG6, PODXL2, PPP1R3C, PRR4, PSMB9, RAD51B, RIBC2, RNF43,
ROM1, RPL10L, SAMD9, SERPINI1, SH3TC1, SIRAL2, SLC12A9, SMO, SNORA21, SP1, SPANXC, SUSD4, TESPA1, TINAGL1, TMEM74B, TNS2, TRMT44, TSNAXIP1, VGF, VN1R1, WDR33, ZNF268, ZNF510
